Organism: Homo sapiens
Source: Enrichr library LINCS L1000 Chem Pert Consensus Sigs
Set type: genes differentially expressed after treatment with a drug or compound
Resource: https://maayanlab.cloud/sigcom-lincs/#/Download

Up-regulated or higher (243):
KCNJ15, RGS1, APOBEC3B, KLF2, BCAT1, LMO2, TUBB2A, IFRD2, STOM, NETO2, CHEK1, ECPAS, ITGB3, GRIA2, LSM5, SKA1, STEAP1, MSH2, HAT1, GCFC2, PTX3, FBXO11, CLDN1, PSD3, B4GALT4,
UCHL1, ADRB2, HSDL2, NFIB, KDM3A, CIAO3, OSBPL11, ERAP2, ITGA4, RPS26, PECR, PRAME, PDCD4, CMPK1, SPARC, MYO1B, GJA1, GPRC5B, PLOD2, EHHADH, EDNRB, DNAJB4, CLEC11A, SERPINA3, PFKFB3,
S100B, SLC3A1, ENPP4, ARPP19, DDX21, TCN1, NIP7, HLTF, IRX5, QDPR, RAD54B, CYP1A1, MBTPS1, ZNF395, GRAMD1C, YWHAB, SCGB2A2, TM4SF1, SARAF, BPHL, SNAP25, CAV2, HAL, BMI1, GPM6B,
MNDA, SNRPD3, PTP4A1, ARL6IP1, MAP4K4, LY75, RGS20, SLC2A3, BTN3A2, SYT1, RASGRP1, MRPS16, HBB, NME4, CSGALNACT1, NRIP3, GRB14, TYRP1, CD59, CEACAM6, AQP3, RAD23B, FAIM, HMOX1, ADIRF,
PDE4B, PDZK1IP1, COBL, ERAP1, GLIPR1, UBE2E3, GINS3, GNA15, RNH1, HSBP1, FABP7, F2R, IARS2, GALNT1, AREG, CXCL8, FYB1, P4HA1, CRELD2, LOX, SLC4A4, SPC25, PLK1, ETNPPL, BMP6,
LAMP3, ALDH6A1, PRPF4, PBLD, TMED3, SLC16A4, PPP2R3C, TF, LRP4, CRIP2, RHOB, MCTP1, DNTT, ERG, PAK1, CAV1, AK4, SMAGP, NRN1, DLX2, SCML1, HEY2, SH3BGRL, MGAM, ELOVL5,
RNF128, CARMIL1, CDC42, BIRC3, NPTX2, SEC62, SERPINI1, RPS4Y1, KCNJ16, RAB21, SLC1A1, CA2, PPOX, NR1D2, GLDC, TBC1D15, PDK4, UAP1, GABRB1, BEX1, GMDS, NUP93, SELL, B4GALT6, NRGN,
FGF2, DPH2, AMD1, METRN, SRPRB, TNFAIP6, FABP1, PCYOX1, NELL2, FAR2, NPY1R, SORBS2, CBR3, MARCKS, TAC1, ZIC1, PRKCQ, CHEK2, PLPBP, PTPRZ1, CYP1B1, CD36, NEFM, CD74, HOXB7,
ABCG2, ITGA6, FCGR3B, UBE2C, CSRP2, ACE2, TMEM47, RCAN1, BASP1, GOLM1, ATP5MC2, CXADR, NAP1L1, GMFG, GNG11, WWTR1, CCT2, ADD3, GAD1, ABHD5, ANXA1, HIKESHI, AKAP7, GAS1, RBM3,
RCN1, RAP1B, MYBL1, LYVE1, FGFR3, SERP1, CLC, CDCA4, PLP1, ARG1, HLA-DRA, FKBP14, FAM171A1, ATP1B3, CCNE2, PRKCH, NMI, ADGRL4

Down-regulated or lower (244):
CD55, RUFY2, MAGEA3, FUCA1, GNAS, CLIP2, MLPH, LDOC1, CNPY3, KIF14, SNX7, VAMP1, OTUD3, KRT19, PLEKHM1, CAMK2N1, UBE2Q1, C1QA, ACADVL, SCNN1A, COL16A1, ISL1, TNS3, MID1, EPHB2,
KRT7, FN1, LIPG, GSTT1, PPL, KRT18, REPIN1, FRZB, ZNF83, RARRES2, BCAM, PRELP, LSS, SNAI2, P2RX1, PCP4, NXN, RAB20, ISG15, TMEM176A, MX1, TACC2, SERPINF1, LGALS3BP, FUT1,
MS4A6A, CTSL, EXOC3, SCPEP1, CALHM2, FILIP1L, DNAJB2, PSG5, ITGB4, INAVA, ITIH5, S100A11, TMEM259, TAX1BP3, RFTN1, CAPG, SLC46A3, PAGE4, OSR2, MMP2, QPRT, PAX5, PTN, PAFAH1B1, CLDN3,
STIP1, S100A14, SPIB, SLC12A7, CNDP2, EXT1, TENT4A, SPON2, RTN2, PANK3, MDM4, SH3BP4, CD84, C3, MUC1, PLXND1, POLG2, ISLR, DMPK, SNCAIP, GLA, RPRD2, SCAF4, MEST, CELF2,
UBE3B, LTBP2, CILP, RRBP1, CTSH, PTGIS, SOCS2, TIMM9, LPCAT1, ITGAE, RGS16, PTTG1, IPO13, RNPEP, ASAP3, NUAK1, MAGEA6, OXTR, IRF8, SHC1, NIT1, CCNG2, GREM1, SMCO4, ALDH2,
PMM2, TRIO, MYD88, RUFY3, ATP2A3, ATP6V1F, MICAL1, KANK2, OSBPL3, TES, SOCS1, TIMP1, LGALS8, WSB1, GABRE, CHI3L1, UBE2S, SUSD4, AMIGO2, MXRA5, FBXL12, MME, MOXD1, INPP5A, HNMT,
OLFML2A, TGFBI, MYH11, DHRS1, PRKX, FAM53B, MTMR1, SC5D, TRIB3, ARAP1, ARMCX5, DUSP10, MET, TMEM176B, MGST2, UAP1L1, MUC5B, FGA, ASS1, ARMCX1, NCOR2, ACTC1, PMP22, SLCO4A1, SVEP1,
PIEZO2, MKNK1, COL4A6, RELB, ADARB1, VDAC1, DLK1, FAM50A, HSPB8, CXCL13, ADORA2B, TGM2, LAT2, CLU, LAD1, BMP4, SQSTM1, AP5M1, GSE1, GPER1, RAB25, IRF9, CEBPA, P4HTM, GATA2,
SIKE1, C1S, CDK14, FRY, PDLIM3, CTSK, FBN2, FXYD6, TNS1, SPRY4, KRT8, ZNF586, ADAMDEC1, RBCK1, FADS2, FIS1, NBEA, POR, FOXF1, CDC20, PELO, OGT, RHBDF1, PHLDA2, CD177,
DPP4, CAPN1, ANKRD27, SLC2A6, L1CAM, GCNT3, MNT, EFR3A, GM2A, SERTAD2, ZNF117, PIK3C2B, IFI27, ZBED2, ABCC10, SHB, HELZ, NPIPB3, PDLIM5

Gene list: MK-0773
